Organism: Homo sapiens
Source: Harmonizome dataset Carcinogenome Chemical Perturbation Carcinogenicity Signatures
Set type: small molecule perturbation
Association: gene-small molecule perturbation associations by differential expression of gene following small molecule perturbation
Measurement: gene expression by L1000 assay

Increased expression (18):
- AGR2 (anterior gradient 2, protein disulphide isomerase family member)
- SPAG4 (sperm associated antigen 4)
- ACAA1 (acetyl-CoA acyltransferase 1)
- STAP2 (signal transducing adaptor family member 2)
- ADRB2 (adrenoceptor beta 2)
- MSRA (methionine sulfoxide reductase A)
- ID2 (inhibitor of DNA binding 2)
- CENPX (centromere protein X)
- NFATC3 (nuclear factor of activated T cells 3)
- DHRS2 (dehydrogenase/reductase 2)
- EDEM1 (ER degradation enhancing alpha-mannosidase like protein 1)
- EVL (Enah/Vasp-like)
- UBA3 (ubiquitin like modifier activating enzyme 3)
- GPR171 (G protein-coupled receptor 171)
- SS18L2 (SS18 like 2)
- DCXR (dicarbonyl and L-xylulose reductase)
- FBXL12 (F-box and leucine rich repeat protein 12)
- EBNA1BP2 (EBNA1 binding protein 2)

Decreased expression (18):
PUF60 CDC20 ISOC1 HSPA8 CTNND1 COG2 GDF15 BASP1 PIK3C2B G3BP1 RGS2 RXYLT1 TENT4A TIMM17B P2RX7 TFAP2A GYG2 ZFYVE26

Set: CRCGN016_MCF10A.WT.HP_24H:K15
1,2-dibromo-3-chloropropane 11.03 um perturbation at 24 h in MCF10A.WT.HP (Carcinogenome)
